Organism: Homo sapiens
Source: Harmonizome dataset Tahoe Therapeutics Tahoe 100M Perturbation Atlas
Set type: drug perturbation
Association: gene-drug perturbation associations by differential expression of gene following drug perturbation
Measurement: gene expression by RNA-seq

Increased expression (100):
- AHNAK (AHNAK nucleoprotein)
- NDRG1 (N-myc downstream regulated 1)
- AKAP12 (A-kinase anchoring protein 12)
- GBE1 (1,4-alpha-glucan branching enzyme 1)
- DCBLD2 (discoidin, CUB and LCCL domain containing 2)
- MYH9 (myosin heavy chain 9)
- FTH1 (ferritin heavy chain 1)
- NAV2 (neuron navigator 2)
- VEGFA (vascular endothelial growth factor A)
- EEF2 (eukaryotic translation elongation factor 2)
- FNDC3B (fibronectin type III domain containing 3B)
- PHLDA1 (pleckstrin homology like domain family A member 1)
- SFTPA2 (surfactant protein A2)
- MSN (moesin)
- EEF1A1 (eukaryotic translation elongation factor 1 alpha 1)
- ZNF292 (zinc finger protein 292)
- MT2A (metallothionein 2A)
- COL6A3 (collagen type VI alpha 3 chain)
- GPC6 (glypican 6)
- AGAP1 (ArfGAP with GTPase domain, ankyrin repeat and PH domain 1)
- PLOD2 (procollagen-lysine,2-oxoglutarate 5-dioxygenase 2)
- ICAM1 (intercellular adhesion molecule 1)
- PFKFB3 (6-phosphofructo-2-kinase/fructose-2,6-biphosphatase 3)
- SOD2 (superoxide dismutase 2)
- HDAC9 (histone deacetylase 9)
- PPARD (peroxisome proliferator activated receptor delta)
- CDCP1 (CUB domain containing protein 1)
- FLNB (filamin B)
- TNS3 (tensin 3)
- DEPP1 (DEPP autophagy regulator 1)
- SMAD3 (SMAD family member 3)
- ELL2 (elongation factor for RNA polymerase II 2)
- TANC2 (tetratricopeptide repeat, ankyrin repeat and coiled-coil containing 2)
- MAGI2 (membrane associated guanylate kinase, WW and PDZ domain containing 2)
- ZMIZ1 (zinc finger MIZ-type containing 1)
- SIPA1L1 (signal induced proliferation associated 1 like 1)
- DAB2 (DAB adaptor protein 2)
- LRRFIP1 (LRR binding FLII interacting protein 1)
- SEPTIN9 (septin 9)
- VMP1 (vacuole membrane protein 1)
- KCNMA1 (potassium calcium-activated channel subfamily M alpha 1)
- NAV1 (neuron navigator 1)
- FAM20C (FAM20C golgi associated secretory pathway kinase)
- HLA-B (major histocompatibility complex, class I, B)
- PRKRIP1 (PRKR interacting protein 1)
- PPFIBP1 (PPFIB scaffold protein 1)
- FHIP1A (FHF complex subunit HOOK interacting protein 1A)
- MT1X (metallothionein 1X)
- RPL4 (ribosomal protein L4)
- YEATS2 (YEATS domain containing 2)
- LOC112694756 (uncharaterized LOC112694756)
- HLA-A (major histocompatibility complex, class I, A)
- GAPDH (glyceraldehyde-3-phosphate dehydrogenase)
- PGK1 (phosphoglycerate kinase 1)
- IGFN1 (immunoglobulin like and fibronectin type III domain containing 1)
- SPARC (secreted protein acidic and cysteine rich)
- NOTCH2 (notch receptor 2)
- RPS12 (ribosomal protein S12)
- EIF1 (eukaryotic translation initiation factor 1)
- CLIC4 (CLIC family member 4)
- ITGA2 (integrin subunit alpha 2)
- PTPN14 (protein tyrosine phosphatase non-receptor type 14)
- TRAM2 (translocation associated membrane protein 2)
- FNIP1 (folliculin interacting protein 1)
- FOSL1 (FOS like 1, AP-1 transcription factor subunit)
- UBA6 (ubiquitin like modifier activating enzyme 6)
- ATP2B1 (ATPase plasma membrane Ca2+ transporting 1)
- CDK19 (cyclin dependent kinase 19)
- SEC24A (SEC24 homolog A, COPII component)
- ETS1 (ETS proto-oncogene 1, transcription factor)
- SPTBN1 (spectrin beta, non-erythrocytic 1)
- STC2 (stanniocalcin 2)
- PTH2R (parathyroid hormone 2 receptor)
- FOXO3 (forkhead box O3)
- UBC (ubiquitin C)
- RERE (arginine-glutamic acid dipeptide repeats)
- DOCK5 (dedicator of cytokinesis 5)
- ITGB3 (integrin subunit beta 3)
- ERRFI1 (ERBB receptor feedback inhibitor 1)
- RPS23 (ribosomal protein S23)
- RHOA (ras homolog family member A)
- KDM4C (lysine demethylase 4C)
- DENND5A (DENN domain containing 5A)
- CEP250 (centrosomal protein 250)
- TNIP1 (TNFAIP3 interacting protein 1)
- MYCBP2 (MYC binding protein 2)
- RUNX1 (RUNX family transcription factor 1)
- PKM (pyruvate kinase M1/2)
- RNF24 (ring finger protein 24)
- SDC4 (syndecan 4)
- PTK2 (protein tyrosine kinase 2)
- PALM2AKAP2 (PALM2 and AKAP2 fusion)
- SPSB1 (splA/ryanodine receptor domain and SOCS box containing 1)
- RPS6 (ribosomal protein S6)
- EFNA5 (ephrin A5)
- RTN4 (reticulon 4)
- TAPBP (TAP binding protein)
- RHBDF2 (rhomboid 5 homolog 2)
- PITPNC1 (phosphatidylinositol transfer protein cytoplasmic 1)
- SLC39A11 (solute carrier family 39 member 11)

Decreased expression (100):
- VIM (vimentin)
- FRMD4A (FERM domain containing 4A)
- IER3 (immediate early response 3)
- TPT1 (tumor protein, translationally-controlled 1)
- SCD (stearoyl-CoA desaturase)
- EXT1 (exostosin glycosyltransferase 1)
- FN1 (fibronectin 1)
- CD44 (CD44 molecule (IN blood group))
- COL1A1 (collagen type I alpha 1 chain)
- P4HA2 (prolyl 4-hydroxylase subunit alpha 2)
- CADM1 (cell adhesion molecule 1)
- IQCJ-SCHIP1 (IQCJ-SCHIP1 readthrough)
- TMSB10 (thymosin beta 10)
- MARCKS (myristoylated alanine rich protein kinase C substrate)
- PTPRK (protein tyrosine phosphatase receptor type K)
- VCL (vinculin)
- HSPA5 (heat shock protein family A (Hsp70) member 5)
- LDHA (lactate dehydrogenase A)
- ACSL4 (acyl-CoA synthetase long chain family member 4)
- SLC38A1 (solute carrier family 38 member 1)
- SERPINE1 (serpin family E member 1)
- SFRP1 (secreted frizzled related protein 1)
- TENM2 (teneurin transmembrane protein 2)
- HSP90B1 (heat shock protein 90 beta family member 1)
- ACTG1 (actin gamma 1)
- CANX (calnexin)
- NIPBL (NIPBL cohesin loading factor)
- WSB1 (WD repeat and SOCS box containing 1)
- PAPPA (pappalysin 1)
- NHS (NHS actin remodeling regulator)
- EGFR (epidermal growth factor receptor)
- PTMA (prothymosin alpha)
- RIGI (RNA sensor RIG-I)
- GNAS (GNAS complex locus)
- CAVIN1 (caveolae associated protein 1)
- ATRX (ATRX chromatin remodeler)
- CDH13 (cadherin 13)
- CTSD (cathepsin D)
- TRA2A (transformer 2 alpha homolog)
- LSAMP (limbic system associated membrane protein)
- INHBA (inhibin subunit beta A)
- CDK6 (cyclin dependent kinase 6)
- SEMA3A (semaphorin 3A)
- IFIT3 (interferon induced protein with tetratricopeptide repeats 3)
- LMNA (lamin A/C)
- KYNU (kynureninase)
- MAML2 (mastermind like transcriptional coactivator 2)
- DEK (DEK proto-oncogene)
- ZFR (zinc finger RNA binding protein)
- RASAL2 (RAS protein activator like 2)
- PARP14 (poly(ADP-ribose) polymerase family member 14)
- ZMYND8 (zinc finger MYND-type containing 8)
- CP (ceruloplasmin)
- YWHAB (tyrosine 3-monooxygenase/tryptophan 5-monooxygenase activation protein beta)
- TLE4 (TLE family member 4, transcriptional corepressor)
- ZBTB20 (zinc finger and BTB domain containing 20)
- PDE4D (phosphodiesterase 4D)
- PTP4A2 (protein tyrosine phosphatase 4A2)
- HNRNPH1 (heterogeneous nuclear ribonucleoprotein H1)
- LMAN1 (lectin, mannose binding 1)
- SEMA5A (semaphorin 5A)
- DPYD (dihydropyrimidine dehydrogenase)
- MYOF (myoferlin)
- NAP1L1 (nucleosome assembly protein 1 like 1)
- FNDC3A (fibronectin type III domain containing 3A)
- RRBP1 (ribosome binding protein 1)
- ANKHD1 (ankyrin repeat and KH domain containing 1)
- PABPC1 (poly(A) binding protein cytoplasmic 1)
- IFI6 (interferon alpha inducible protein 6)
- ARHGAP29 (Rho GTPase activating protein 29)
- FTL (ferritin light chain)
- PRSS23 (serine protease 23)
- IFIH1 (interferon induced with helicase C domain 1)
- KDM5B (lysine demethylase 5B)
- GCC2 (GRIP and coiled-coil domain containing 2)
- ZEB1 (zinc finger E-box binding homeobox 1)
- PLCB4 (phospholipase C beta 4)
- TRIM55 (tripartite motif containing 55)
- SYAP1 (synapse associated protein 1)
- SRSF11 (serine and arginine rich splicing factor 11)
- RALY (RALY heterogeneous nuclear ribonucleoprotein)
- INSIG1 (insulin induced gene 1)
- DYNC1H1 (dynein cytoplasmic 1 heavy chain 1)
- BRWD3 (bromodomain and WD repeat domain containing 3)
- NUCKS1 (nuclear casein kinase and cyclin dependent kinase substrate 1)
- CTNNB1 (catenin beta 1)
- SMC3 (structural maintenance of chromosomes 3)
- PPP1R10 (protein phosphatase 1 regulatory subunit 10)
- NCOA7 (nuclear receptor coactivator 7)
- PJA2 (praja ring finger ubiquitin ligase 2)
- TTC3 (tetratricopeptide repeat domain 3)
- PALLD (palladin, cytoskeletal associated protein)
- IGF2R (insulin like growth factor 2 receptor)
- COL4A2 (collagen type IV alpha 2 chain)
- DDX3X (DEAD-box helicase 3 X-linked)
- SOX4 (SRY-box transcription factor 4)
- MARCHF6 (membrane associated ring-CH-type finger 6)
- NALF1 (NALCN channel auxiliary factor 1)
- PRKDC (protein kinase, DNA-activated, catalytic subunit)
- HIVEP3 (HIVEP zinc finger 3)

Gene set: Hexylresorcinol_SNU-423
Hexylresorcinol perturbation in SNU-423 cell line (Tahoe Therapeutics)
